Organism: Homo sapiens
Source: Enrichr library LINCS L1000 Chem Pert
Set type: genes differentially expressed after treatment with a drug or compound
Resource: https://clue.io/

Up-regulated or higher (31):
- AFM (afamin)
- CDC14B (cell division cycle 14B)
- BUB1 (BUB1 mitotic checkpoint serine/threonine kinase)
- COPZ2 (coat protein complex I subunit zeta 2)
- CEP135 (centrosomal protein 135)
- AQP1 (aquaporin 1 (Colton blood group))
- NAXD (NAD(P)HX dehydratase)
- CNPY2 (canopy FGF signaling regulator 2)
- DSP (desmoplakin)
- CSH1 (chorionic somatomammotropin hormone 1)
- NOTCH1 (notch receptor 1)
- AKR1C1 (aldo-keto reductase family 1 member C1)
- CEP83 (centrosomal protein 83)
- DBP (D-box binding PAR bZIP transcription factor)
- NOL3 (nucleolar protein 3)
- CCDC25 (coiled-coil domain containing 25)
- PTK2B (protein tyrosine kinase 2 beta)
- GHR (growth hormone receptor)
- GFAP (glial fibrillary acidic protein)
- DLEC1 (DLEC1 cilia and flagella associated protein)
- ADH5 (alcohol dehydrogenase 5 (class III), chi polypeptide)
- DSG2 (desmoglein 2)
- ETS2 (ETS proto-oncogene 2, transcription factor)
- ASMT (acetylserotonin O-methyltransferase)
- SPDL1 (spindle apparatus coiled-coil protein 1)
- ELK4 (ETS transcription factor ELK4)
- NUP93 (nucleoporin 93)
- CHRDL1 (chordin like 1)
- CTRB2 (chymotrypsinogen B2)
- CLCN7 (Cl-/H+ antiporter 7)
- RASGRF1 (Ras protein specific guanine nucleotide releasing factor 1)

Down-regulated or lower (13):
ANGPT2, APOE, HUNK, HUS1, IGHM, NPAS2, NR4A1, NRIP3, PHC1, SMYD3, TAF6, WASHC3, YRDC

Set: CPC005 PC3 24H-psb 36-10.0
